Perturbed factor: ZFX (DataSet_03_348)
Species: Homo sapiens
Database: KnockTF
Method: differential expression after knockdown or knockout of a transcription factor or cofactor; direction is not given

Most changed genes, in the source's order (500):
DDI2, AKR1C2, HMOX1, UGT1A6, AKR1C1, CAVIN4, DIO3, AKR1B10, ARNT2, CXCL8, UGT1A1, LAMC2, FAM149A, PSORS1C1, AKR1C3, CDSN, CPM, CTSZ, SLIT1, ARAP3, CLEC18A, GDF15, LRRC10B, CHST3, CYFIP2,
AKR1B1, DMBX1, PLA2G4C, KCNE4, FUT5, IFIT2, UBE2L6, TWSG1, CBLN3, FBXO6, TCP11L2, NEXMIF, ADGRF4, ACOX2, TBX2, PGM5, ZNF204P, LINC02875, MAGI2, CLIP2, LDB3, ANKRD52, FTH1P3, DGCR5, FAM171B,
SOCS6, BIRC3, BTC, FBXO32, DIO3OS, IFIT5, TESK1, RBP7, FAM131C, PELI3, POMGNT1, TNFRSF18, ATF3, PTGR1, ANKRD1, BEST4, FBN1, VAMP5, NPAS1, IRX2, RASGEF1B, C1orf162, ZNF319, DDR2, GPRC5A,
RMRP, ZFP30, MDGA1, GPNMB, FOS, AMY2B, GPR161, RPPH1, OR2A20P, TMOD2, AMPD3, PDK4, ZFX, TERC, H2BC6, PGM2L1, RGS11, N4BP2L1, NEURL3, TMEM121, DIS3L, ZNRF2, KIF26A, HBA1, CLIP4,
PEDS1, ATP8B5P, IQUB, DPY19L2P2, MCF2L2, KCNAB2, PGBD5, LONRF1, CDKN2B-AS1, GPR153, PYCARD, SLC49A4, CXCR5, CELSR2, C5, BCAS4, TAS2R5, FBXW4, BFSP1, CCL5, GUCY1B2, CRTC3, RSPH10B, TM6SF1, KLHL22,
PCGF5, MAGEE1, GLTPD2, FAM169A, TFCP2L1, B4GALT6, HOXA3, LPGAT1, EIF2AK2, LPCAT1, PRKG2, GABBR1, TRPV3, SDHAP2, OASL, TMPRSS4, CABLES2, NATD1, ABCG1, RIPOR1, SLC24A3, TMEM229B, UGT1A8, DTNA, FURIN,
CPLANE1, MATCAP2, PEDS1-UBE2V1, JAM2, NAV2, ZNF516, VN1R1, TXNRD3, EDARADD, RAB36, IFIT1, DAPK1, CAMK1D, ABCC2, LINGO1, CCDC83, LRRC41, BLVRA, TP53INP1, ANKRD13B, CFAP119, SYDE1, EDN1, SACK1A, NOTCH4,
ADGRB2, RIPOR3, INVS, GNAZ, AGAP11, ZEB1, ATXN1, TMEM117, TUB, HLA-DQB1, STRADB, PPP2R2C, NES, ZACN, TUSC1, HLA-DRB6, CBFA2T3, SLC2A12, COL16A1, INPP5F, KLHDC9, FTH1, BEST1, TSPYL3, MAPK4,
ECHDC3, MFSD2A, SAMD11, DGKE, FAM89A, HSPB8, SERPINB8, TTC36, GUCA1B, LOXL1, NPY1R, LIPH, ABCB10, FGF11, PRELID3A, RHEBL1, ZMYND11, ULK2, CATSPERB, ARL2BP, SORBS3, SFN, SCARA3, TIGD5, RSPO1,
MTRNR2L8, TMEM40, SSH1, HOXC4, ICA1L, RAPGEF1, HHIPL2, LRRC39, ADCK2, TMEM158, RBPMS2, PEAR1, MMP11, GPAT3, RGMA, SLC45A3, RNF144B, EPHA10, DLAT, PIM1, SIRPB1, SESTD1, CHN1, EML1, CECR2,
MED30, ZNF658B, CTSK, ZDHHC20, DNAH6, CMPK2, WNT3, IGFBPL1, SLC16A14, SRRM3, CDKN2C, FGF18, ENC1, GNG4, HSD17B14, ADAM32, SLC24A5, TMEM170B, TMSB4X, ADGRA2, SKP2, TNF, PLAGL1, CASS4, RAD54L,
NEU1, PYY2, PHF10, SIM1, FKBP9, PRRT4, GASK1A, PLXND1, PXDN, C2CD2, ABCA1, CPEB3, DNAJB7, RAET1L, DISC1, PIK3IP1, H4C3, CDRT4, TP53I13, ALDH5A1, ZBED8, OGFRL1, PDZK1, PRDM6, ARG2,
HUNK, CITED4, LINC02870, PHLPP2, SHCBP1, DUSP10, BCAS1, KRCC1, NKD1, CD163L1, DPH3P1, PPP1R15A, TCTN1, MTRNR2L10, IL16, SEMA3A, MMP23B, PCDH9, H2BC21, ASB3, ARHGAP21, CPAMD8, YPEL2, LAMB3, PAPSS2,
SELENON, KLHL24, CFAP70, ITPKA, PLGLB2, SNX24, HSPG2, NPAS2, RASD1, FZD6, CLIC2, SLC47A1, LEMD2, TNFSF10, SUSD4, GRIN3B, TIGD3, PGLYRP2, ZBTB32, BLM, SF3B1, SLC4A3, SH3BGRL2, SIGMAR1, BEND7,
EID3, COLQ, FLVCR2, MSI1, DEPP1, PCNX1, ABCG2, TMEM88, WFIKKN1, TXNIP, CNOT6L, MBOAT1, FGF13, OPLAH, PARP6, SCARNA2, LINC02908, EFR3B, HSPA12A, MICAL2, SIPA1L2, ARHGDIB, SPDYA, H3C6, CSF1,
KCNG1, ZDHHC8BP, ASPNAT, TENT4A, HDGFL3, BCL2L15, RSPH1, GLI2, PIGX, TNFSF15, TPTE, GRAMD1C, CCNQ, SREK1IP1, TLCD3B, GSC, FAM20C, OPTN, KIF24, CD276, PLK4, GPR19, CARINH, ELF3, FGFRL1,
H3C12, CTDSPL2, PARP16, OTUD1, ALOX12P2, NQO1, H4C11, ZYG11B, SYT1, CHST14, ZNF154, EEA1, GTSE1, SBK1, NCK2, CDC27, IGSF10, VSIG1, PIGZ, ALDH1A2, SHLD1, IL20RA, PSRC1, ARMCX4, SYT12,
FGF12, PCDHGC3, RAB11FIP2, CD22, INPP5E, OSCAR, ARHGEF4, MYO15A, NPTXR, CHST7, KRT6C, SDC4, SLC35D1, EFNB3, DOCK4, TNFAIP2, FHOD3, AKAP7, DAB2, SGCB, ADAMTS17, PKD1P1, TEX19, DYNLRB2, ADCY1,
EIF2AK4, NAE1, ACER2, DLL4, PPAN-P2RY11, IL17D, CEP78, RGPD2, RAB40A, CCDC92, MAP1LC3B2, OAS3, CHAF1B, PKDCC, NPR2, HDAC11, EIF5A2, ZNF275, SCCPDH, RNF217, IFIT3, SLC37A1, MTRNR2L2, KIF7, DLX3,
SGK1, C21orf58, CIZ1, AMIGO2, IZUMO1, SHOX2, PFKFB1, CEBPA, BMERB1, TAF7L, RINL, C1orf54, TCP11L1, HIRIP3, CCDC74A, LYPD3, CREB5, EXT2, HACE1, TRANK1, CABP7, SAT1, SNX9, TNFSF13B, CMTM4
